# ulcerative colitis DOID-8577 human GSE11223 sample 593

Organism: Homo sapiens
Source: Enrichr library Disease Perturbations from GEO
Set type: genes differentially expressed in disease samples or models against controls
Resource: http://www.ncbi.nlm.nih.gov/geo/

Up-regulated or higher (303):
IFITM1, CYP2C9, PHLDA2, SLX1A, CCDC88B, EFCC1, CCL11, CMTM1, MMP1, GCNT3, CCDC80, PSME2, SAA4, IGHG4, LYPD5, HLA-DRA, TMEM220, ACOT9, EPHA2, HKDC1, TMC5, CCN2, L1TD1, IFNLR1, LOC100422737,
STRC, SAMD9L, PLAAT3, CCR7, CYP2A7P1, SLC2A1, DENND10, C11orf96, CCL20, NABP1, ANXA4, GLYATL1, MALT1, PLK3, ANAPC7, MAFG, CH25H, LOC643733, TMEM47, NLRP7, SLC10A4, CEACAM1, CD24, TBC1D19, SERPINI1,
SLC20A1, KHDC1, DUSP6, GEM, CTSG, GPT, MST1R, CCNYL1, HBEGF, FLNB, FZD7, ZNF239, CXCL11, TNFRSF12A, CENPK, LRRN4, FOS, SPINK4, MMP3, LRP5L, DONSON, F2R, SAMTOR, CXCL14, FHL2,
PNP, UPP1, MAB21L2, PLAC8, EOGT, ZFP36, EPSTI1, ANGPTL4, FABP6, EFNB2, CSAD, SIRT1, IRF9, IFI27, KCNJ13, CPNE8, AZGP1, TBX1, APIP, GATM, NINL, ACAT2, ACAD11, CCN1, CATSPER2,
SERTAD1, FAM241A, AGPAT4-IT1, RBM28, ADGRE2, TFAP2B, VSNL1, C4BPB, BHLHE41, AGPAT4, TMEM130, B4GALT5, PITX2, SAMD10, TCN1, UNG, NR4A1, GSKIP, CCNO, SERPINB5, INCENP, SAMD9, AXDND1, EPHB4, FIGNL1,
PTCD2, KIF18A, LHX2, SPRY2, INPP5D, RASAL3, FILIP1L, PIK3R6, RSAD2, C11orf86, DKK1, IFFO2, PAGE1, FABP7, TRIB1, DNAJC7, RAP2C, SEMA3A, KLF2, ZAP70, OLMALINC, LINC00597, GRHL2, CHORDC1, UBD,
TAF1A, HSPH1, RFWD3, JAG1, IER3, TM4SF1, BCL3, TBC1D10C, NR4A2, CMPK2, CA5A, XIST, GRB14, GK5, RAPH1, SLC51A, SULF1, LYZ, GDF9, SIRAL2, TNS4, TLE4, PLEKHG2, SLC9A3-OT1, ARRDC4,
ZNF670, MIAT, CXCL1, HOOK1, RERGL, IDO1, ERVH-3, PTPN13, DUOX2, ITPRID2, KLF6, SGK1, ZC3H11D, DDX60, KIT, LY75, TMEM139, LSMEM1, PLAAT4, CXCL2, GAS1, TRIM15, BIRC3, CSTA, TSC22D1,
WNT10B, EGR1, REC8, CEACAM6, AQP12A, REEP2, VTCN1, HERC4, MPHOSPH8, NFE2L3, HOXA13, CARHSP1, MAPK6, KRT12, GFAP, HLA-G, REG3A, C22orf23, SACK1D, RIGI, FSBP, EPB41L2, MMP7, ITLN2, CPZ,
KPNA2, HERC2P9, PIM1, CAPN8, CYP3A7, RFK, MAP9, ERRFI1, ABHD17B, LOC389906, DAPP1, NOS2, OR4A15, DEFA6, LMO7, HK2, INPP1, GBP1, NCOA7, PHF11, DNA2, UNC5B, IRAG1, APOL1, TRIM22,
VHRT, GATA4, RGS1, OASL, RHPN2, DLST, HAS3, CDH18, URB2, ABCA12, MIR23AHG, ANO1, SCG5, RTEL1, CA13, PBX4, AADAT, DNAJA1, ZNF165, AR, LRRC4B, ZC3H12A, CDO1, HLA-F, MAFF,
TCIM, SGO2, GLI1, RRN3P1, LMNB1, LCE2A, MIA, LIMA1, PITX1, ZBTB49, CLK4, AKR1B10, LTB, GNGT1, FECH, DUSP5, PRRT2, ARHGAP4, NEDD1, PER2, CXCL3, DRAM1, KIF14, NPR3, CASP1,
DNAJB4, MMP12, GBP4

Down-regulated or lower (297):
A1CF, ABCC4, ABLIM2, ACAT1, ACOT13, ADI1, AGR2, AKAP9, ALDH1A1, AMACR, ANG, ANKAR, ANO5, ANXA13, APOC1, APOE, AQP8, ARG1, ARSL, ATOH1, BAAT, BMAL1, BRINP3-DT, C11orf52, CA7,
CAMK2N1, CAMP, CAPN9, CCDC66, CCL8, CCNJL, CDHR1, CELA2A, CELF6, CES2, CGREF1, CHID1, CKAP4, CLCF1, CNTN3, COG2, CPE, CRACDL, CREB3L4, CRTAC1, CRYBA2, CST3, CST5, CTSS, CTSZ,
CXXC5, CYP4F11, CYP4F2, DAO, DGCR6L, DHRS4, DKKL1, DNAJC12, DPP10-AS1, EBLN3P, ECHDC3, ECI2, EDN1, ELAPOR1, EMID1, ENTPD5, ENTREP2, EPHX2, ERLEC1, FAM107A, FAM151A, FAM174C, FANK1, FAR2P2, FBXO32,
FGF14-AS2, FKBP11, FLRT3, FMOD, FRAT2, G0S2, GABPB1-IT1, GABRA3, GAL3ST1, GALNT12, GASK1B, GBA3, GGT1, GHR, GLIPR2, GPANK1, GPER1, GPR161, GUCA2A, GUCA2B, GUSBP1, H1-10, H1-2, H1-3, H1-4,
H1-5, H2AC7, H2AC8, H2BC10, H2BC13, H2BC14, H2BC17, H2BC3, H2BC4, H2BC5, H2BC6, H2BC7, H2BC8, H2BC9, HAGHL, HDGFL3, HEPACAM2, HOTAIRM1, HOXB13, HPN, HSD17B2, HSPB3, IFIT2, IGFALS, IGHA2,
IL17F, IL3RA, INTS6-AS1, IYD, JCHAIN, KANSL1-AS1, KCNMB4, KCTD12, KHSRP, KIAA0319L, LGALS2, LGSN, LIPC, LOC100049716, LOC100131541, LOC100272216, LOC100506125, LOC101927948, LOC101929680, LOC440461, LUZP2, LY9, MAGED1, MAGIX, MAP10,
MAST2, MCOLN2, MFSD6L, MIF-AS1, MLYCD, MNX1-AS1, MRM2, MRPS18A, MRPS33, MST1, MT1A, MT1B, MT1E, MT1F, MT1G, MT1H, MT1JP, MT1L, MT1M, MT1X, MT2A, MTFMT, MTRR, MUC12, MUC2,
MUC5B, MYOM2, NAAA, NANS, NBAS, NCF1, NELL2, NEU4, NEUROG3, NHEJ1, NPY1R, NR0B1, NRAP, NUCB2, OAF, P2RX1, PAAF1, PAX8-AS1, PCDH20, PCK1, PCSK2, PCYOX1, PDPR, PEX6, PIGT,
PIK3IP1, PINK1, PKDCC, PLA2G2A, PLEKHB2, PLXDC2, PNLIPRP2, POU2AF1, PPIB, PPP1R1A, PRADC1, PRCP, PRDX4, PRELID1, PRODH, PROK2, PROM1, PTPRN2, RAB13, RAB37, RARRES1, RASD1, REG1A, RETSAT, RNASE1,
RNASET2, RNF144B, RNF186, RPL10L, RPS4Y1, RUNX2, SCGB2A1, SCIN, SDK2, SELENBP1, SEPHS2, SERF1A, SERTM1, SI, SIDT2, SLC1A5, SLC25A41, SLC28A2, SLC31A2, SLC35A3, SLC39A5, SLC39A7, SLPI, SNRPN, SORL1,
SP5, SPARCL1, SPINK2, SPMIP6, SSR4, SST, ST6GAL1, ST6GAL2, SYBU, TBL2, TCL1A, TFF2, TIMD4, TM4SF5, TMED10P1, TMED3, TMED6, TMEM140, TMEM141, TMEM204, TMEM254, TMEM59, TMEM98, TMT1A, TMT1B,
TPO, TSPAN6, TTR, TUBAL3, TUSC3, UGT2A3, UGT2B10, UGT2B11, UGT2B15, UGT2B17, UGT2B28, UGT2B4, UGT2B7, UPK3A, VAV3, WNT5B, YPEL3, ZNF350, ZNF775, ZP2, ZSCAN18, ZSWIM7

Study: GSE11223
